Gene list: LGR6 knockdown 96h A549
Species: Homo sapiens
Database: Enrichr library L1000 Kinase and GPCR Perturbations
Set type: genes differentially expressed after knockdown, knockout, mutation or overexpression of the named gene
Resource: https://clue.io/

Up-regulated or higher (300):
MYH4, CSNK2A2, TNP2, DPY19L2P2, FRY, CTLA4, WRNIP1, TRAF3IP3, NR2E3, GADD45A, GALNT8, MGAT4C, MOGAT2, LINC00588, CEND1, FGF20, MGC4859, ZNF571, GLS2, KIAA0319, TUB, GSC2, CCDC87, HSPB1, CYP26B1,
TRPC5, FANCE, ERBB3, TRMT9B, ARHGEF15, PLCB2, IREB2, SYK, GPR50, GLI2, ST6GALNAC2, APOL1, LINC01558, KIAA0930, ITFG2, EMP2, ZNF16, OR7E47P, CDADC1, LOC100272216, ZBTB22, NINJ2, CAPN2, OR7A17, IL27RA,
ROBO4, PTPRB, ITIH4, APOBR, PRLR, CCDC121, PDC, KLF11, CRELD1, BCKDK, SIDT1, ZPR1P1, ABCC10, DIPK2B, PIAS1, HIKESHI, BCL2, LOC100130741, PTH2R, ITGB1, PURG, TCP10L, PLCH1, DIS3, ALX4,
CD80, SIRT5, ADAM3A, ATF3, ST8SIA3, TH, PSMA5, ZNF701, ZNF7, DGCR8, LRRC1, GRIK1, CUL7, PLEKHA1, GRAP2, KCNA10, HES2, HOXD12, ZNF355P, APOL3, IFNAR2, H4C6, LILRP2, DIO1, IQSEC2,
MGAT3, ZNF136, CCDC81, ZNF440, CDX4, BPNT1, PKD1L1-AS1, PNPLA4, FRMPD4, CTAG2, MT3, EIF2AK1, LOC100170939, FRMPD1, OCM2, PTPRN2, PHAF1, MAPKAPK3, VAMP1, TAF1B, MAP4K3, MTMR8, STEEP1, PRMT8, ASB1,
CHRNA10, FABP2, HECW1, LINC01711, MINDY2, C5, CHRNA4, MAPK8IP2, DKFZP434C153, EMSY, HOXD1, GPR85, ZNF33B, KIF5A, ANP32CP, HMBOX1, PLA2R1, ACSL6, OSBPL1A, CNKSR1, PPIEL, PDE6C, HRH1, GNRHR, GUCA2B,
KMT2D, MARCHF2, NDRG4, HCG4B, CNTN2, KIAA0408, CCAR2, BLZF1, LOC79999, ZNF204P, LRIT1, SLC20A2, AP3B2, SSH3, CTSL, PALB2, RAB9BP1, LOC100507164, TMT1A, SMPDL3B, KRT12, MMP8, TNFSF18, SLC68A1, MIP,
TBX10, EPB41L4A-DT, DIAPH3, KCTD17, TEX13B, VANGL1, CRTAC1, SRF, ZBED4, CAMK1, CASD1, NAB2, RGR, CATR1, IKBKB, FCAR, RAB6A, UBR2, PRKG1, ASB8, FXR1, ZNF280B, SLAMF7, GTF2B, LPAR2,
ACAD8, PAX3, SRY, ATXN3L, SPOCK3, OR7E87P, TF, GNAO1, CHAT, ARSD, KIF25-AS1, KLHDC2, CFHR2, SMC1A, ALX3, PRX, AKAP9, FLT4, THNSL1, ZNF214, RAB3GAP2, GNG3, C5AR2, LAP3, SDHD,
EXOSC1, COPG2IT1, CRACDL, CASP10, SNAPC4, CLOCK, PMS2P4, GSN-AS1, STK3, SLC19A4P, LY6G5C, SH2B1, ALK, AVPR1A, INSL5, CBY1, INTS7, CADPS, HP, DBT, IFNA5, JPH3, ROCK1, PEX6, ATP11B,
MYCNOS, PCDHA2, KRT8, FGD2, FAABTP, EXT1, ZXDB, SERGEF, DAGLA, TBC1D30, ASGR1, ZIC4, LINC00574, KCNH6, SNCB, BRSK2, FBXW10B, ZFP69B, ADARB1, PXDC1, BBS9, ANAPC13, SATB1, GRM2, GHRHR,
CMKLR1, DENND6B, MAPK4, MUSK, PRDM9, TSPAN12, GRIN2C, NARF, ICAM1, H4C13, NPFF, TNFSF13, C8G, NR5A1, IRAK4, KATNIP, HCN4, CPB2, FLT1, RXFP3, THPO, PDP1, TIGD6, KDR, RFPL1

Down-regulated or lower (300):
AAGAB, AAR2, ABCB8, ACACA, ACTN1, ADGRE5, AIMP2, ALG12, ALKBH1, ALKBH4, AMZ2, AOAH, AP4S1, APEH, APEX1, APH1A, ASB9, ASPH, ASPSCR1, ATP5F1E, ATP5PF, ATP6V0A1, ATRAID, AVL9, AVP,
B4GALT1, B4GALT4, B4GALT7, BARD1, BATF3, BCKDHB, BORCS6, BRD8, BRF2, BUD23, C11orf68, C1orf50, C2orf42, CACNA2D1, CACNG1, CCDC9, CCN2, CCT5, CD24, CD320, CD44, CD63, CDC25B, CENPA, CEP85,
CFAP70, CHST11, CLCNKB, CLN6, CNOT9, COA3, COQ3, COTL1, CPNE7, CTPS2, CTSZ, DBI, DCPS, DCXR, DDX18, DECR2, DGUOK, DKC1, DOK4, DPYSL2, DPYSL4, EFNA5, EGFR, EIF4EBP1, EIF4G2,
ELK1, EMC8, ENOPH1, EPHA3, EPRS1, EVL, FBXO5, FGF17, FKBP4, FKTN, FLOT2, FOXM1, FPGS, FUBP3, G6PD, GALNT14, GBA1LP, GBF1, GDF15, GDF2, GEM, GEMIN4, GLRX3, GMEB1, GNAS,
GOLM1, GPATCH2, GPD2, GPKOW, GRK6, GRTP1, GTF2A1, GTPBP4, HDAC6, HDDC2, HGF, HIF1AN, HIGD1A, HMOX1, HOXB7, HSD17B14, HSP90AA1, HSPA9, IFT122, INSL6, IPCEF1, KCNAB3, KCNC2, KDM1A, KDM4D,
KDM5D, KIFC3, KLHDC4, KPNA2, KRR1, KRT81, LDLR, LGALS1, LIMK1, LMO1, LOC145678, LOC730227, LPAR1, LPAR4, LRP5L, LRRC20, LSM1, LSM12, LSM5, LYPLA2P1, MACROH2A2, MAPKAP1, MCTS1, MLF2, MLST8,
MOSPD2, MRPL28, MRPS2, MRPS34, MTHFR, MTRR, MVB12B, MXD1, MYC, MYOF, MYOG, NAGLU, NAP1L4, NCOR2, NDUFB6, NECAB3, NFIC, NIT2, NOC4L, NOL6, NOL8, NPHS1, NRP1, NSA2, NT5E,
NUBP2, NUCLEOLIN, NUP188, OPA1, OR10C1, ORC5, ORC6, OTUD3, PAICS, PALS2, PAPSS2, PARD3, PCLAF, PCNX2, PDCD1, PELP1, PGPEP1, PI4K2A, PI4KB, PIGR, PIK3CB, PLIN2, POLDIP2, POLR2E, POLR2L,
POLR3G, PPP6R3, PREX2, PRKD1, PRSS2, PRSS23, PRSS3, PSMB5, PSMB6, PSMD11, PSMD9, PSME3, PTPA, PUM3, PYCR3, R3HDM4, RAB1B, RAB29, RBM19, RBM34, RBMX2, RCC1L, RLIG1, ROS1, RPL23A,
RPL41, RPL6, RPS18, RPS24, RPS4Y1, S100A3, SART3, SEMA3A, SEPTIN9, SETD1A, SETD2, SF3B2, SGSH, SLC11A2, SLC25A1, SLC25A6, SLC35B1, SLC35F2, SLC35F6, SLC37A4, SLC3A1, SLC5A5, SLC7A4, SMAD6, SNAPC5,
SND1, SNX17, SQSTM1, SREK1, STAG2, STK25, STOML2, STRA6, STXBP2, SUCLG2, SYDE1, TARBP2, TBL2, TES, TFE3, TGFBI, TLR6, TM9SF3, TMEM132A, TMEM160, TMOD3, TMPO, TNFRSF1A, TNPO3, TOM1,
TRAF3, TRIM3, TSC22D2, TTF1, TYMS, TYRO3, U2AF2, UBE2H, UBL4A, UBOX5, UQCR11, URB2, URM1, USH1C, UTP20, VDAC1, XPO4, XPO6, XYLT2, YJU2, ZNF107, ZNF148, ZNF280A, ZNF324, ZWINT
